Gene set: CRCGN017_MCF10A.TP53.M_24H:G08
Species: Homo sapiens
Database: Harmonizome dataset Carcinogenome Chemical Perturbation Carcinogenicity Signatures
Description: 1-phenyl-2-thiourea 34.16 um perturbation at 24 h in MCF10A.TP53.M (Carcinogenome)
Set type: small molecule perturbation
Association: gene-small molecule perturbation associations by differential expression of gene following small molecule perturbation
Measurement: gene expression by L1000 assay

Increased expression (8):
STAP2, MAMLD1, SPAG4, KLHL9, PHKA1, DYRK3, MELK, TCFL5

Decreased expression (11):
KIF14 C2CD5 MSMO1 NPDC1 HMGCS1 XPNPEP1 POLR2I TBCB PSENEN TMEM147 RPP38
